Gene set: Malotilate_HepG2/C3A
Species: Homo sapiens
Database: Harmonizome dataset Tahoe Therapeutics Tahoe 100M Perturbation Atlas
Description: Malotilate perturbation in HepG2/C3A cell line (Tahoe Therapeutics)
Set type: drug perturbation
Association: gene-drug perturbation associations by differential expression of gene following drug perturbation
Measurement: gene expression by RNA-seq

Increased expression (100):
- ERRFI1 (ERBB receptor feedback inhibitor 1)
- SPTBN1 (spectrin beta, non-erythrocytic 1)
- DSPP (dentin sialophosphoprotein)
- TF (transferrin)
- DDIT4 (DNA damage inducible transcript 4)
- MT2A (metallothionein 2A)
- APOB (apolipoprotein B)
- EEF2 (eukaryotic translation elongation factor 2)
- HSP90AB1 (heat shock protein 90 alpha family class B member 1)
- RPS12 (ribosomal protein S12)
- SERPINE1 (serpin family E member 1)
- EIF3A (eukaryotic translation initiation factor 3 subunit A)
- RPL3 (ribosomal protein L3)
- PLOD2 (procollagen-lysine,2-oxoglutarate 5-dioxygenase 2)
- CCL20 (C-C motif chemokine ligand 20)
- IGFBP1 (insulin like growth factor binding protein 1)
- HSP90B1 (heat shock protein 90 beta family member 1)
- PRRC2C (proline rich coiled-coil 2C)
- SDC4 (syndecan 4)
- RALGAPA2 (Ral GTPase activating protein catalytic subunit alpha 2)
- AFDN (afadin, adherens junction formation factor)
- RPL23 (ribosomal protein L23)
- MYH9 (myosin heavy chain 9)
- PABPC1 (poly(A) binding protein cytoplasmic 1)
- EFNA1 (ephrin A1)
- SORL1 (sortilin related receptor 1)
- A2M (alpha-2-macroglobulin)
- LRRTM4 (leucine rich repeat transmembrane neuronal 4)
- PTMA (prothymosin alpha)
- GBE1 (1,4-alpha-glucan branching enzyme 1)
- PRELID2 (PRELI domain containing 2)
- TNS1 (tensin 1)
- CFB (complement factor B)
- NACA (nascent polypeptide associated complex subunit alpha)
- ELL2 (elongation factor for RNA polymerase II 2)
- TRIM26 (tripartite motif containing 26)
- RPL37A (ribosomal protein L37a)
- NPM1 (nucleophosmin 1)
- NAP1L1 (nucleosome assembly protein 1 like 1)
- MXI1 (MAX interactor 1, dimerization protein)
- PLEC (plectin)
- NCOA7 (nuclear receptor coactivator 7)
- NFE2L1 (NFE2 like bZIP transcription factor 1)
- EEF1A1 (eukaryotic translation elongation factor 1 alpha 1)
- FLNB (filamin B)
- RPS17 (ribosomal protein S17)
- CALR (calreticulin)
- BNIP3 (BCL2 interacting protein 3)
- ZMYND8 (zinc finger MYND-type containing 8)
- SERINC1 (serine incorporator 1)
- RPS4X (ribosomal protein S4 X-linked)
- SEPTIN7 (septin 7)
- ACSL4 (acyl-CoA synthetase long chain family member 4)
- RPL9 (ribosomal protein L9)
- ITGA2 (integrin subunit alpha 2)
- PTTG1IP (PTTG1 interacting protein)
- SET (SET nuclear proto-oncogene)
- ENO1 (enolase 1)
- SPAG9 (sperm associated antigen 9)
- JAG1 (jagged canonical Notch ligand 1)
- SF3B1 (splicing factor 3b subunit 1)
- RORA (RAR related orphan receptor A)
- PUM1 (pumilio RNA binding family member 1)
- RPLP2 (ribosomal protein lateral stalk subunit P2)
- RPL10A (ribosomal protein L10a)
- ANGPTL8 (angiopoietin like 8)
- SLC38A2 (solute carrier family 38 member 2)
- STAU1 (staufen double-stranded RNA binding protein 1)
- DNAJC5 (DnaJ heat shock protein family (Hsp40) member C5)
- CDC27 (cell division cycle 27)
- RPS27A (ribosomal protein S27a)
- CDK19 (cyclin dependent kinase 19)
- EGLN1 (egl-9 family hypoxia inducible factor 1)
- LSM14A (LSM14A mRNA processing body assembly factor)
- ARFGEF3 (ARFGEF family member 3)
- KIF5B (kinesin family member 5B)
- KDM7A (lysine demethylase 7A)
- CEP250 (centrosomal protein 250)
- RPL26 (ribosomal protein L26)
- UACA (uveal autoantigen with coiled-coil domains and ankyrin repeats)
- CPE (carboxypeptidase E)
- RPL36 (ribosomal protein L36)
- LPCAT1 (lysophosphatidylcholine acyltransferase 1)
- MTSS1 (MTSS I-BAR domain containing 1)
- SLC41A2 (solute carrier family 41 member 2)
- SLC7A2 (solute carrier family 7 member 2)
- TLK1 (tousled like kinase 1)
- ARRDC3 (arrestin domain containing 3)
- PPP1R15A (protein phosphatase 1 regulatory subunit 15A)
- EZR (ezrin)
- GDF15 (growth differentiation factor 15)
- SCD (stearoyl-CoA desaturase)
- UBR4 (ubiquitin protein ligase E3 component n-recognin 4)
- RPL14 (ribosomal protein L14)
- HOOK2 (hook microtubule tethering protein 2)
- P4HA1 (prolyl 4-hydroxylase subunit alpha 1)
- LDHA (lactate dehydrogenase A)
- NFAT5 (nuclear factor of activated T cells 5)
- ARHGAP5 (Rho GTPase activating protein 5)
- FNBP1L (formin binding protein 1 like)

Decreased expression (100):
SERPINA1, C3, SERPINA3, GPC6, ITGAV, IGF2, FBF1, AKAP12, ROBO1, PLCB1, EHBP1, HSP90AA1, RERE, PTCHD4, EML4, VCL, NKD1, NPAS2, HMGA1, LYZ, BMPR2, TXNRD1, PARD3, MAML2, VMP1,
SNTB1, GPAM, ZNF644, MKLN1, JMJD1C, TIMP1, GMDS, UBASH3B, TCF12, LRMDA, SCN9A, FOXP1, PAWR, GNB1, FRMD5, FNDC3B, DLC1, SOX5, RPL35A, ENAH, MAGI2, PTPRK, PTPRM, PLIN2, CNKSR3,
ZSWIM6, TRIO, ACTN4, FTL, CRIM1, DOCK4, DST, ITGA1, ZNF207, DNAH17, PERP, NHSL1, SESTD1, SUPT3H, LIMS1, OSBPL10, LMCD1, ANKRD1, MAPK8, TMEM123, FCHSD2, CP, SMAD3, PLA2G2A, NRIP1,
CDH2, ASAP2, PDLIM5, P4HB, CNOT2, WAC, PHLDA1, KIF1B, GAPDH, SLC23A1, MBNL2, CMIP, RPLP0, ADAM9, TRAM1, RPLP1, TBL1XR1, RAI14, TRMT11, TNRC6B, SRGAP1, ITGB1, EPS8, LRRC1, AFF1
